Gene list: CPC012 A549 6H-BRD-K81795824-10.0
Species: Homo sapiens
Database: Enrichr library LINCS L1000 Chem Pert
Set type: genes differentially expressed after treatment with a drug or compound
Resource: https://clue.io/

Up-regulated or higher (137):
ABCA4, ACAA2, ACVR1, ADAR, ADCY2, ADH5, AKT1, ALDH6A1, ALDOB, ANXA4, AP3D1, AP3S2, APC, APC2, APIP, APOC4, APOE, ARFGEF1, ARG2, ARHGAP22, ASGR2, ASMTL, ATF4, ATP11B, ATP6V0C,
ATXN10, BABAM2, BAZ1B, BIRC2, BRAP, BRD3OS, BTBD3, C11orf71, C5, CA3, CCDC144A, CCDC81, CCL25, CCNB2, CD300A, CD44, CDC27, CDC42EP1, CEP170, CEP57, CEP76, CEP83, CERS4, CETN1, CGREF1,
CH25H, CHRNA9, COL4A1, COLGALT2, COPZ2, CORIN, CPD, DBP, DCAF11, DDB2, DENR, DHDDS, DKFZP434A062, DMAC2, DYNC2LI1, EIF3M, ELOC, ENTREP3, ERAL1, ERG, FAIM, FAM135A, FASTKD2, FBXL12, FLJ42627,
FOXG1, GABBR2, GADD45B, GAPDH, GAS8-AS1, GBE1, GHR, GPATCH1, GRIK1, GRN, GTF2H3, HEMK1, HS3ST3A1, ICAM1, IDUA, IFT122, IGFBP1, JMJD7, KCNQ1, KIF22, KIR2DS5, MNAT1, MOCS2, NKAPD1, NOS3,
NOSIP, NPHP4, NPHS1, NTRK2, PAX4, PLCE1, PLS1, PPARG, PPIB, PPP1R7, PRCP, PSMB8, PTN, RAE1, RAP1GAP, RFX5, RNASET2, SEC63, SIRT3, SLC5A6, SNCA, SORBS3, STIMATE, TANK, TBXA2R,
TCP11L1, TIMCC, TLCD3A, TOX4, TRIM13, UGT8, UTP25, WASHC3, XK, ZC3H7B, ZNF10, ZNF33B

Down-regulated or lower (65):
ITGB5, DAXX, CD164, MYL9, DCP1A, CASP10, OXCT1, HNRNPH2, AGRN, AP1S1, NPR2, BIN3-IT1, CHIC2, ATP2B1, MELK, COMT, CDH4, GRK3, CCND3, ACSBG1, CTTN, CCDC40, ZSCAN12, APAF1, ZNRF4,
ZNF783, DNAJC1, RASGRF1, PPP2R5D, ZPBP, ZRSR2, PLEKHH3, TFDP1, ABCE1, ZP2, EGFR, ZNF79, ARHGAP25, KRT5, ZYX, ZNHIT6, ZNF839, ZZEF1, ABCA3, ARMC8, ZNHIT2, ZNHIT3, ZNF84, CACNA1I, ATP2A3,
DCPS, ZSCAN16, KIAA0319L, LYRM1, NR0B1, ACOX1, CAPRIN1, FERMT2, EED, CCDC33, CTRB2, CEMIP2, ABHD2, HAVCR1, ATP5MJ
